# BRCA1 (DataSet_03_028)

Organism: Homo sapiens
Source: KnockTF
Method: differential expression after knockdown or knockout of a transcription factor or cofactor; direction is not given

Most changed genes, in the source's order (500):
AGR3, CMPK2, BST2, IFI44L, IFIT3, IFI44, IFI27, IFIT1, SAMD9, HMCN1, MAT2A, GRINA, UBE2L6, XAF1, DDX60, STRN4, PSMB9, IFITM1, PARP12, PLK1, GBP3, NMI, PSMB8, ITM2A, CENPB,
UGDH, TCF7L1, EPHX1, ISG15, OAS1, MAP7D1, TRAPPC1, LOC100190986, USP18, FGF13, SYBU, RAMP3, IFIT5, STT3A, TRIM16, SPATA7, ERAL1, KLF4, CNOT12, ASCL1, SPAG1, LYPLA1, PCGF1, SLC29A1, LOXL3,
OAS2, LGALS3BP, CEACAM6, RET, CNOT3, IFIH1, IRF2, MBOAT1, LAMP3, MAZ, C14orf132, RFNG, ASF1B, DFFB, USP35, BAX, ISL2, RNF208, MME, SHFL, PARP9, AGR2, OAS3, ANKHD1, CDC7,
DHRS3, MX1, CASKIN2, NEBL, EID2B, BRCA1, TBC1D10B, H1-10, ELOVL2, PPRC1, CCDC86, KCTD9, TMEM214, CA2, KIF15, FAM24B, ENO2, YWHAE, SSC5D, UHRF1, SCUBE2, BMP5, CORO1A, RAD9A, ZNF580,
MYL3, IRF7, MUC1, CDH18, VAV3, FAT1, PRR19, CENPE, L1CAM, SP110, CARM1, SRSF6, MAPKAPK2, SF3A2, ARHGDIA, UMODL1-AS1, SKA1, SASH1, ASCC2, PLPP4, PIGW, KDM1B, FBXW4P1, KIF14, DNM1,
CCDC83, ARHGAP36, RAVER1, LMO2, CALR, CBX4, GDI1, PRORSD1P, KCNN4, HERC6, NAP1L2, PMAIP1, H2BC11, ZNF623, NUPR1, LAMC1, KIF20B, RRN3P2, TRAPPC6B, AKT1S1, ADA, MYO1A, CAMK2N1, TRANK1, FOXM1,
ARHGAP11A, TDRD12, NR2F2, ANKRD36B, PHYH, FLJ16779, KCNG2, CD8A, MUCL1, HNRNPUL1, CRISP3, FAM110A, GRB14, C6orf136, DORIP1, VTCN1, GZMM, FHL3, SLC22A13, CAV1, SLC6A9, GYS1, UPK3A, PPP1R16A, NCAPH,
LMTK3, CCDC137, PFKFB3, PIAS3, CHRAC1, BEX2, CCDC92, GUCY1B2, CAPN8, KBTBD8, TSHZ1, DTX3L, CDCA8, NALF2, PKN1, SF3B4, DDX11, GLCE, H3C2, PROZ, RIGI, HERC5, COL3A1, RAB5C, ELAPOR1,
TSPAN31, CALCR, ITGA3, ERI3, PHLDA1, SCAF1, RAB3A, UGT2B15, EGF, TRIM28, SOD2, STAT1, WBP2, SNRNP40, DUS1L, CCND1, PI4KA, ARID1A, SULT2B1, ICAM5, LSR, PLXNA3, KHDC1L, ID2, MACC1,
PSME3, PCGF6, BTBD2, SUPT6H, SYTL4, SERTAD3, KCNK6, MLLT11, H3-3A, E2F5, C8B, HHEX, DNAAF5, NCEH1, MEIS2, KIF18A, ZNF782, PLIN2, SGCA, NOTCH3, UCP2, NKAP, RNF166, BCAS1, SRM,
CEP55, CETP, PHLPP1, ITGB1BP2, DUSP5, SOX9, C11orf96, PARP3, PRSS22, RPN1, PRKD2, CNKSR1, HK2, SCN1B, EGR2, CTF1, EXTL2, ZWILCH, TP53INP2, RAD23A, CIMIP2A, RPS6KA1, PLSCR1, HBZ, PSMD3,
PCDHB14, EIF2S3, SLC12A2, BOK, GAGE1, PRDX5, SSBP3, EGR3, BIRC7, ZNF708, GCHFR, SAC3D1, TUBG1, GPR87, LAIR2, FCAMR, ID1, SAMD13, LRRC20, NUDT6, PCDHB12, POLE, NUAK1, STC2, TIGD1,
TAB1, S100A16, DRD1, JOSD2, CEMP1, MFHAS1, SLC6A8, SLC44A2, VWCE, SHMT1, NRGN, PHF12, MID1IP1, HACE1, CDC45, RNF25, TTC39B, HS3ST3A1, H2BW2, EFCAB7, ZNF615, RRAGB, ZNF703, DDX55, UBE2E2,
FBRS, TMCO1, MICB, KLK11, OTOS, CTNND2, FHL1, PHGDH, APOD, SLC2A6, FLRT3, GTF2H2B, VPS37B, PAM16, SLC26A8, IGFBP2, CLIC3, EIF2AK2, PKIA, ICMT, FABP5, LSS, ASB8, LARP6, PKIB,
CCR3, PLS1, SOX2, SLC25A19, TMEM52, ACIN1, PREX1, SPTA1, TBC1D30, PTPRCAP, RIPK4, UCA1, CYP2W1, MVD, SLC5A6, DCAF15, PNPLA4, STRADB, RBM24, PDE2A, FRK, TOX2, NDRG4, FAM171A2, UNC13B,
NEMP1, AP1M1, SLC22A15, GBP2, CTDNEP1, LIF, GBF1, GPANK1, ZIC2, ITPRIPL1, AS3MT, ZNF296, CRISP2, LOC100289473, PRLH, SOD3, SCGB3A1, CFAP44, AKT1, SEMA4B, APPL2, LNPK, VARS1, NMUR1, ISG20,
GALNT6, GCLM, MAP1S, MYO18B, ATP8B2, SLC4A2, PTOV1, SF3A1, KANK4, SIGLEC11, IGFBP4, CCNE2, BCDIN3D, CNTD1, MAN2B2, PADI3, THBD, SERPINE1, ANAPC2, PSMC3IP, SARS1, NECTIN2, NUF2, DDX11L2, PCP4,
EIF4G1, PDIK1L, MCM5, KIF2B, NPHP3, CCR2, ABCD1, VSIG10L, ZNFX1, PABPN1, TRAPPC6A, TBR1, CLSTN1, IL1RAPL2, DEFB123, RLN2, CDC25B, AP1B1, KCTD13, ZNF367, SLAMF6, PDGFRL, ZNF513, GUF1, GAS2L1,
MOCS3, C1orf226, INO80E, CALML3, RGL2, ELK3, RBM4B, CYP4F11, STX1A, COL18A1, TNNT1, HES4, TMEM59L, LRFN5, EMILIN1, PRC1, ADAD2, SLC22A12, BCAR3, AAAS, ARHGEF6, SMTN, POM121C, SHCBP1, IDI2,
PLCXD3, FOXRED2, ATP1B2, ZNF526, CHST10, PGGHG, IFITM2, CELSR1, ANO9, IRS4, HECTD3, UBXN7, SLC20A1, PSTPIP1, DONSON, SLC2A4RG, HEATR4, FLNA, PPP1R13L, GGA3, EVL, CHD3, CACNA1H, TMEM140, NPM3
